Gene list: Piroxicam_SW 1271
Species: Homo sapiens
Database: Harmonizome dataset Tahoe Therapeutics Tahoe 100M Perturbation Atlas
Description: Piroxicam perturbation in SW 1271 cell line (Tahoe Therapeutics)
Set type: drug perturbation
Association: gene-drug perturbation associations by differential expression of gene following drug perturbation
Measurement: gene expression by RNA-seq

Increased expression (100):
- CD44 (CD44 molecule (IN blood group))
- LDHA (lactate dehydrogenase A)
- MATR3 (matrin 3)
- ABL2 (ABL proto-oncogene 2, non-receptor tyrosine kinase)
- BHLHE40 (basic helix-loop-helix family member e40)
- EEF1A1 (eukaryotic translation elongation factor 1 alpha 1)
- HOOK2 (hook microtubule tethering protein 2)
- ABL1 (ABL proto-oncogene 1, non-receptor tyrosine kinase)
- DSCAM (DS cell adhesion molecule)
- HNRNPU (heterogeneous nuclear ribonucleoprotein U)
- IGFBP3 (insulin like growth factor binding protein 3)
- MYH9 (myosin heavy chain 9)
- ARRDC3 (arrestin domain containing 3)
- BASP1 (brain abundant membrane attached signal protein 1)
- CEP250 (centrosomal protein 250)
- FLNA (filamin A)
- IGF2 (insulin like growth factor 2)
- SYNCRIP (synaptotagmin binding cytoplasmic RNA interacting protein)
- PPFIA1 (PPFI scaffold protein A1)
- AKAP13 (A-kinase anchoring protein 13)
- SMAD3 (SMAD family member 3)
- EIF4H (eukaryotic translation initiation factor 4H)
- ANP32A (acidic nuclear phosphoprotein 32 family member A)
- VEGFA (vascular endothelial growth factor A)
- HSPA8 (heat shock protein family A (Hsp70) member 8)
- SAFB2 (scaffold attachment factor B2)
- HILPDA (hypoxia inducible lipid droplet associated)
- TM4SF1 (transmembrane 4 L six family member 1)
- ARAP1 (ArfGAP with RhoGAP domain, ankyrin repeat and PH domain 1)
- EHMT1 (euchromatic histone lysine methyltransferase 1)
- EIF4B (eukaryotic translation initiation factor 4B)
- QKI (QKI, KH domain containing RNA binding)
- LUC7L3 (LUC7 like 3 pre-mRNA splicing factor)
- RAB7A (RAB7A, member RAS oncogene family)
- CAPRIN2 (caprin family member 2)
- RACK1 (receptor for activated C kinase 1)
- NUMA1 (nuclear mitotic apparatus protein 1)
- ESYT2 (extended synaptotagmin 2)
- TMEM263 (transmembrane protein 263)
- ERO1A (endoplasmic reticulum oxidoreductase 1 alpha)
- MSN (moesin)
- WAC (WW domain containing adaptor with coiled-coil)
- SMC5 (structural maintenance of chromosomes 5)
- KIF5B (kinesin family member 5B)
- ATP11A (ATPase phospholipid transporting 11A)
- CUL4B (cullin 4B)
- PRP4K (pre-mRNA processing factor kinase PRP4K)
- DYRK1A (dual specificity tyrosine phosphorylation regulated kinase 1A)
- YWHAG (tyrosine 3-monooxygenase/tryptophan 5-monooxygenase activation protein gamma)
- EPAS1 (endothelial PAS domain protein 1)
- DUSP12 (dual specificity phosphatase 12)
- TNIP1 (TNFAIP3 interacting protein 1)
- RAD23B (RAD23 nucleotide excision repair protein B)
- PTMA (prothymosin alpha)
- XRCC5 (X-ray repair cross complementing 5)
- INTS13 (integrator complex subunit 13)
- KLF6 (KLF transcription factor 6)
- ACTN1 (actinin alpha 1)
- TTC17 (tetratricopeptide repeat domain 17)
- NACA (nascent polypeptide associated complex subunit alpha)
- PCCA (propionyl-CoA carboxylase subunit alpha)
- SRRM2 (serine/arginine repetitive matrix 2)
- TM9SF2 (transmembrane 9 superfamily member 2)
- BTG1 (BTG anti-proliferation factor 1)
- FOS (Fos proto-oncogene, AP-1 transcription factor subunit)
- MINK1 (misshapen like kinase 1)
- AHDC1 (AT-hook DNA binding motif containing 1)
- DDX39B (DExD-box helicase 39B)
- TRPC4AP (transient receptor potential cation channel subfamily C member 4 associated protein)
- CD55 (CD55 molecule (Cromer blood group))
- UBAP2L (ubiquitin associated protein 2 like)
- RALY (RALY heterogeneous nuclear ribonucleoprotein)
- PYGL (glycogen phosphorylase L)
- ERRFI1 (ERBB receptor feedback inhibitor 1)
- PRRC2A (proline rich coiled-coil 2A)
- GCC2 (GRIP and coiled-coil domain containing 2)
- PNRC1 (proline rich nuclear receptor coactivator 1)
- OGT (O-linked N-acetylglucosamine (GlcNAc) transferase)
- RPS18 (ribosomal protein S18)
- RASA3 (RAS p21 protein activator 3)
- RPL3 (ribosomal protein L3)
- XPOT (exportin for tRNA)
- SLC38A1 (solute carrier family 38 member 1)
- BRD2 (bromodomain containing 2)
- ANXA1 (annexin A1)
- MARCHF6 (membrane associated ring-CH-type finger 6)
- ANKRD11 (ankyrin repeat domain 11)
- CLIP1 (CAP-Gly domain containing linker protein 1)
- SRP14 (signal recognition particle 14)
- WDR33 (WD repeat domain 33)
- RSL1D1 (ribosomal L1 domain containing 1)
- NR1D2 (nuclear receptor subfamily 1 group D member 2)
- CNOT12 (CCR4-NOT transcription complex subunit 12)
- UBR4 (ubiquitin protein ligase E3 component n-recognin 4)
- PAPOLA (poly(A) polymerase alpha)
- UQCC1 (ubiquinol-cytochrome c reductase complex assembly factor 1)
- HNRNPH1 (heterogeneous nuclear ribonucleoprotein H1)
- STX18 (syntaxin 18)
- UBQLN1 (ubiquilin 1)
- HSP90B1 (heat shock protein 90 beta family member 1)

Decreased expression (100):
VIM, SLC38A2, GAPDH, RPLP1, AHNAK, VCL, CSNK1A1, HSP90AA1, TAF15, TMEM123, POTEF, MIS18BP1, IGF2BP2, TAOK1, CDKAL1, BPTF, FNDC3A, HERC4, SOD2, ITGA2, TPT1, PAFAH1B1, MT2A, VDAC1, AGAP1,
IMMP2L, RPLP0, KTN1, PRELID2, SEPTIN7, ZBTB20, GLG1, EIF5B, FBXO11, LRRFIP1, ERBIN, PHF20, DEK, SP100, DPYD, ARID4B, BMPR2, BDP1, COPB1, LOC112694756, RTN4, ZNF609, TRIP12, PCNX2, COG5,
ARHGAP18, SVIL, NR3C1, DST, ARID2, GBE1, NBEA, TOMM20, WDR45B, PRR11, NUCKS1, BRAF, TUT4, ADAM10, PTK2, UBE2H, TXNRD1, SEMA3A, HNRNPA2B1, MPP2, HMGA2, HSPA9, BIRC6, ITCH, LDHB,
MTHFD1L, KPNA4, ELF2, PERP, RPL32, CDCP1, RABGEF1, PIAS1, PDE10A, JMJD1C, N4BP2L2, USP34, BCKDHB, H3-3B, STAU1, FAM76B, HS2ST1, EIF2S2, PRKCA, HELZ, MYO9A, PAWR, PTGES3, TES, LIMS1
